Organism: Homo sapiens
Source: Enrichr library LINCS L1000 Chem Pert Consensus Sigs
Set type: genes differentially expressed after treatment with a drug or compound
Resource: https://maayanlab.cloud/sigcom-lincs/#/Download

Up-regulated or higher (248):
SFTPC, PHLDA1, MFSD1, KYNU, PAK1IP1, SOWAHC, FCER1G, AKR1C1, EIF3B, SPRY2, PNO1, NFATC3, PUF60, AQP3, SPARCL1, HSPB8, CTSW, AGTR1, STC1, SLC16A6, METTL1, ID1, DDX21, AKAP12, PIR,
CD74, SRPRA, TBX2, BIRC2, PDE2A, MRPS2, SMURF2, G3BP1, KEAP1, LRRC41, RTN1, KRT6A, CD163, CTSL, DLX2, FOSL2, UMPS, NIP7, CYP1B1, DKC1, TRIM8, KCTD5, GPNMB, ABCE1, KCND3,
DDX10, SFN, HOMER1, CCDC86, HBEGF, CRELD2, PPRC1, CEACAM5, COMT, SRGN, DEGS1, ADH5, SMAGP, ATP8A1, ACKR1, PSMD12, SHQ1, ZBTB20, HMOX1, INHBA, KCNJ15, IFI27, PDGFRA, AKAP8, NOTCH3,
CBR3, TPSB2, CHSY1, WDR3, EFNB2, KDM5D, FKBP11, GPX2, TSKU, NKG7, SFTPB, AKR1C2, ALDH1A3, DIMT1, LIF, KRT13, CCL2, TFPI2, AREG, SPHK1, FOSL1, XYLT1, MAFG, CCL5, GREM1,
PIP, TUBB2A, JAG1, RAPGEF5, SUV39H1, TSPAN7, NKX3-1, SLCO2A1, SLC19A1, NID1, DNMBP, RNASE1, TXN, INPP1, NOP14, VEGFD, CEACAM6, TBX3, GDF15, PUM3, DLC1, TWNK, SACS, PTS, SERTAD2,
ZNF593, RCN1, DUSP6, VWF, THBD, AKR1B10, ACP5, CFI, SFTPA2, RBM48, MLPH, CIAPIN1, SATB2, TGFA, SPRY4, JCHAIN, PCOLCE2, GLRX2, DUSP11, C1S, HBB, ADRM1, SLC39A8, TSLIG3A, GSTO1,
GABPB1, TM4SF1, IMP4, VCAM1, PRF1, PNP, CD93, DPH2, TYROBP, UCK2, GCLC, TARP, S100A8, SORBS2, ARMCX5, DUSP3, G6PD, NOP2, ZYX, CLU, TACC2, FHL2, TNFRSF12A, CXCL8, MSLN,
PLAT, UGDH, EPHX1, RBM15, TRIM16, MMP7, CCND1, CTPS1, IFIT5, MAK16, NOL6, RRP12, S100A9, QTRT2, MYC, TXNRD1, COQ10B, DNTTIP2, TNIP2, HEY1, GRIA2, NOP10, JMJD6, PFDN2, MGLL,
SPCS3, PTPN12, ABCC5, RPS4Y1, ALDH3A1, CYP1A1, RRP15, SLC25A32, HMGA2, FGF13, PGC, CXCL14, CSTA, BEX1, NDUFAF4, FCN3, PSMD11, CD36, FOXF1, KAZN, PRPF4, PTGS2, SPRED2, PLAUR, RBM28,
GEM, PPIF, MLLT11, DUSP5, DACH1, UTP14A, CES1, DUSP4, KANK1, TPSAB1, SPRR3, SFTPD, ID4, GCLM, CPA3, HBD, ABCC1, LYZ, RASIP1, DKK1, BMP2, NOP16, YRDC

Down-regulated or lower (239):
ACTB, ADAM10, ADD3, ALB, AMIGO2, ANXA3, ANXA6, ARFIP2, ARG2, ARID5B, ARL6IP5, ASCL1, ASNS, ASPM, ATAD2, AUH, AURKB, B4GAT1, BAD, BCL11B, BIRC5, BTG2, BUB1, CA9, CALB1,
CALB2, CANX, CAP2, CARHSP1, CAV1, CBX1, CCDC85B, CCNA2, CCNB2, CCNG1, CCNG2, CD99, CDC20, CDC25B, CDCA3, CDK2AP2, CDKN1B, CDKN1C, CDKN3, CEMIP, CENPF, CEP55, CGRRF1, CHAC1, CHN2,
CITED2, CKS2, COL11A1, COL8A1, CP, CRABP1, CTSD, CTSH, CYBA, CYP26B1, DALRD3, DAPK1, DBP, DDIT3, DDIT4, DEPP1, DEPTOR, DHCR7, DLGAP5, DNAJB1, DNASE2, DPYSL2, DUSP1, E2F8, EFEMP1,
EFHD1, EPS8L2, EVI2A, EZH2, FADS3, FAM117A, FAM13A, FBN1, FOS, FOXN3, FZD2, GABRP, GADD45B, GAS1, GFAP, GLG1, GMNN, GPR37, HACD3, HBP1, HEPH, HERPUD1, HILPDA, HMGB2, HMGCR,
HMMR, HNMT, HPGD, HSD17B2, HSP90AA1, HSPA2, ID2, IFIT1, IKZF1, IL32, INHBB, INHBE, IQGAP2, IRF4, ITM2A, ITM2C, KDM3A, KIF11, KIF20A, KIF23, KLHDC3, KRT7, LGALS4, LMBRD1, LOX,
LPIN1, LUM, MAP2K6, MARCKS, MFAP5, MKI67, MMP11, MOAP1, MYBPC1, MYH10, MYL6B, NARF, NCAPD2, NDC80, NEK2, NFIL3, NHERF1, NUPR1, NUSAP1, OPTN, OSR2, OXTR, PADI2, PBK, PBX1,
PBXIP1, PCK2, PDCD4, PEG10, PEG3, PITX2, PLAAT3, PLK1, PNRC1, PPFIBP2, PPP1CC, PRKACA, PSAP, PSAT1, PSG5, PSRC1, PTTG1, PXDN, RAMP1, RGS10, RGS2, RHOB, RNASET2, RNF103, RSRP1,
RTN3, SCD, SCGB1D2, SCGB2A1, SDC2, SERPINA3, SERPINA5, SGCE, SGPP1, SH3GLB2, SHTN1, SLC25A36, SLC2A5, SLC35E2B, SLC38A1, SLC38A2, SLC7A7, SOX4, SPA17, SPATA7, SPINT2, SPTAN1, SREBF1, ST6GAL1, STC2,
STMN1, STX7, TAF10, TECR, TES, TFRC, TGFBR2, TMEM106C, TMEM126B, TMEM135, TMEM14A, TMSB15A, TMT1A, TNNC1, TNNT1, TOB1, TOP2A, TPD52, TPD52L1, TPX2, TRAM1, TRIB3, TRPS1, TSC22D3, TSPAN8,
TTK, TXNIP, TYMS, UBE2S, UBR5, UCP2, UGP2, UGT2B17, VGLL3, VTCN1, WFDC2, WSB1, ZNF277, ZNF395

Gene list: Quinoclamine
